BRD-K72224143
Homo sapiens, Harmonizome dataset LINCS L1000 CMAP Chemical Perturbation Consensus Signatures

Set type: small molecule perturbation
Association: gene-small molecule associations by differential expression of gene following small molecule perturbation
Measurement: gene expression by L1000 assay

Increased expression (293):
RPS10, RPS23, RPL7A, RPL23A, DOCK4, RPL32, EPS15L1, TRIM24, UCN, E2F8, SEPTIN6, RPIA, RPS15, FABP2, CTRL, OCRL, TCF15, DDN, ATF4, SYT5, UPF2, RETN, CEP85, STK38L, CYP46A1,
EEF1A2, LINC02249, NDRG4, RMND5A, PWWP3A, BIK, ELL, MYO5A, NTRK1, CDX2, PPFIA3, MYOG, GNRH1, COL4A2, ISG15, PURG, LSS, ZFAND5, CCRL2, PTCRA, ARHGAP33, ZC3H13, LTK, RPS18, ARID4B,
ALAD, HIVEP1, BICRA, CACNA1B, HERC1, SORL1, CHRNA3, MEF2D, OR3A1, FMO5, BOK, GPR135, INPP5A, MTERF3, PPIA, PCNT, ATF7IP2, ATP1A3, MNX1, DUSP8, RNF103, ESM1, ZHX2, THEMIS2, RPL41,
SCARB1, SCNM1, SRPK3, TNFSF9, CT62, FKRP, TDRD7, POM121, PAIP2B, NKRF, RPLP1, GCAT, GMDS, UAP1L1, PRUNE2, GRIK4, RPS13, PDGFB, ZZEF1, RPL27A, APLP1, AGPAT4, LLGL2, HPCAL4, HSD17B6,
HDAC5, PROSER1, ADA, INS, MAST3, AOPEP, SSUH2, ATXN1, HOXC4, FBXW2, BAK1, IDH2, CELA2B, MYO9B, TIMM44, ACAA1, CDKN2B, SVIL, POLR3B, INHBA, ARID3B, MYL10, PNLIP, BBS7, SLC9D1,
MX1, RAB4B, HIF3A, MYT1L, B3GNT4, DOK4, CCNA1, ARID3A, HNF4G, AJAP1, NAA16, DVL3, HYOU1, ING1, LY9, SBNO1, GPRASP1, GATA6, LILRA3, SH3GL3, MYCT1, IL10, CCSER2, SST, MYO1D,
LIN37, ITPKA, B3GNT2, DUSP22, ATP2A2, MARCHF2, HOXD10, NAP1L3, MYOZ2, IL2RG, PPP1R15A, ATG4A, TAC3, CNGA3, ZNF365, SEC14L4, PKMYT1, KCTD5, IL21R, HHLA2, CELA2A, RPS24, HEXA, GRN, NAB2,
IL33R, BRAP, RNF130, CHST7, UBE2Q1, BTAF1, MAST1, HLA-G, TOP1, CACNB3, FBXO22, FADS3, LPAR3, PLXNB3, CHD1, MEG3, ADGRG1, CLCN1, DMTN, MZF1, LSR, EHD4, TM7SF2, CELA3B, MZB1,
RYR2, YIF1B, SLC6A8, DCAF6, PSD, CBX4, TSPAN2, MYL7, SLC25A3, CALY, BCL11B, NEDD9, RPS14, OPTN, SLC1A2, PPP6R1, NPPA, TNFAIP3, ACOT7, PRKRIP1, ZNF473, IL1RAPL1, USP19, RPUSD2, SAP30L,
H2AZ2, GPR50, CHST15, VAMP5, DHFRP3, TEX14, CDH15, PILRA, SNAI1, HECA, SERINC5, BAG3, ZNF232, VIL1, GNA14, PHOX2B, TUBBP5, BCL2L10, RND1, RPS27, TARDBP, AP2S1, PITPNA, CTNND1, NR4A3,
BRINP3, NSUN3, LGALS2, NR5A2, ZFC3H1, FAF2, MYH6, MINDY2, IFI6, TMEM35A, RPSA, PRKCA, MVD, APC, PLEKHM2, HEXIM1, CRELD1, A1CF, TULP1, CCNT1, MTNR1A, CD300C, TBKBP1, SCAPER, KIAA0513,
BNIP1, SMIM7, RBCK1, ZNF668, FYCO1, GTF2F2, CLDN6, KCTD15, PCDHA2, GGPS1, RALGPS1, CRYBG3, IBSP, BBC3, RPL37A, GAPVD1, WDR37, NT5DC2

Decreased expression (317):
LGALS13, IFNA4, MARCHF1, KRTAP9-9, CCDC30, RPL23AP32, DCHS2, GSTCD, ADAMTSL4, EXO5, DTNB, TYMS, TMEM248, LINC00588, MKS1, FAM66D, CFAP68, STAMBP, NFYC, EOLA2-DT, NME1, TBC1D5, SDHC, MMP27, ZNF154,
PDSS2, SLC45A2, THNSL2, NPVF, TOP2A, TPM1, KCNJ10, SLC5A4, GNG13, BPNT1, OR2B6, NUP43, CCND3, GLRB, RPGRIP1, OR7A17, FBXW10B, FRAS1, PADI1, SCNN1B, MRAP, SLC22A6, TRIP13, ARHGEF5, TSKU,
GNG10, SLC25A24, TOPBP1, PIGK, VPS9D1, AZF1, PTPN12, LAPTM4B, POTEKP, EDEM2, PKP4, ORAI3, ULK4, TMX1, DNAH2, FZD1, BICC1, MET, DYM, MTMR2, KCND1, ZWINT, KDM8, ARPC1B, TYR,
MEFV, ZBTB24, MRE11, CNTN5, PAX4, ATXN8OS, ENOSF1, ECI1, ERICH1, TECTA, FBXW12, GINS2, IKZF3, DIP2A, AK5, CUL9, SETBP1, PDGFC, SLCO2B1, KARS1, MEAF6, CSN3, UBE2C, PHAF1, ZBTB20,
PRR14L, FBXO4, DDX18, LINC00667, CTSC, VBP1, DENR, MYEF2, CISD1, FGF23, RPS25, RRM1, GAGE1, MUC1, TSBP1, BFAR, ANGPTL2, SMAD2, RAMP2, RBMX, GATAD1, CD209, COPS6, TEX13B, MCM6,
CTDSP1, KIR2DL1, HSD17B11, DDB2, RNPEP, SRI, TREM2, NFS1, MAD2L1, HCN4, OBP2A, HLA-F-AS1, PCDHGA9, KRTAP2-4, LBH, CFH, C1QL1, NPY5R, KCNC3, NAE1, MBTPS2, SUMO3, BDNF, WDR4, ERGIC3,
VAPA, RARB, NPY6RP, H2AZ1, CNR2, CXCL14, PPP4R1, ANXA7, DARS1, NAP1L4, PDE3A, ZIC4, ADRA1D, NXF2, CYTL1, SOCS6, TSN, LSM5, TMEM50A, CYLC2, TAOK1, NFIB, DPAGT1, GPN1, EDC4,
METTL9, ABCC3, CPNE1, PHB1, ZNF221, GPR171, TMEM185B, CDC14B, GPRC5B, DNAJC10, CFAP70, IFNB1, IPO9, SNRPD1, ZIC1, PRKG2, ZNF160, POLR3D, AGBL5, TIMM9, SLC5A7, ANXA4, NUP54, TCF12, TMEM11,
LBR, TP53I3, MYCBP, GATB, ACKR5, PRSS21, PPA2, PUF60, KIRREL1, JADE1, DNMT1, PPCS, ACVR2B-AS1, CA1, SSH3, DAB2, YIPF2, PGRMC1, DRC4, ELSPBP1, METTL13, IKZF4, MS4A5, GNAL, GPX2,
CREBL2, LRP5L, ATM, PRRX1, HSPA1A, COQ9, RNASE1, SFN, MRGBP, ZNF835, DYNLRB1, WEE1, KRT32, ZNF528, ECT2, USP22, HPF1, MUL1, EEF1A1, IFT46, ZNF816, MRTFB, FGD1, NPTX1, SAV1,
TGIF1, NSUN7, DTNA, HIF1A, PRY, MRPL9, POM121L2, FGF20, SCD5, CHRM4, ELOVL1, ATF1, CCR8, MSRA, SMS, UCP2, PODNL1, KDSR, ARFIP1, MTHFSD, CLEC3B, DMBT1, PHC2, ACTA2, LMO2,
HOXB7, KRIT1, TRIT1, DNAJA3, RAMP3, IMPACT, GTF3C2, HEATR6, SERPINB5, ELK3, PRKAR1A, LUZP4, CDKN2C, LARP7, CNGB3, IFT70A, TTC22, NUP107, PDE1A, PRKY, EIPR1, TASL, AKAP5, SNW1, HERC2P3,
FOXI1, RNF138, UMPS, TWIST1, THAP12, SCAMP2, VTI1B, HSBP1, PLPP2, SPTLC3, IRX4, TRPM1, H2AC13, EDA2R, BZW1, WWC1, CCL21
